# Benztropine (mesylate)_SNU-1

Organism: Homo sapiens
Source: Harmonizome dataset Tahoe Therapeutics Tahoe 100M Perturbation Atlas
Set type: drug perturbation
Association: gene-drug perturbation associations by differential expression of gene following drug perturbation
Measurement: gene expression by RNA-seq

Benztropine (mesylate) perturbation in SNU-1 cell line (Tahoe Therapeutics)

Increased expression (100):
AHNAK, PDE4D, EGFR, TMSB4X, VCL, IMMP2L, HDAC9, ZBTB20, ENOX1, PTPRG, PKM, INPP4B, TBC1D5, PDGFC, HSP90AB1, EML4, PABPC1, OSMR, B3GALT1, TXNRD1, ARL4C, STAT1, MINDY2, SAMD4A, SLC38A2,
VPS13B, KLF3, FBXL17, NBEA, NPAS2, DUSP4, ALDH3A2, MPP2, BMP10, GCNT1, BBS9, FHAD1, ARB2A, TNFRSF11B, EXOC6B, ADAM10, EIF4G3, NMD3, LOXL3, RHBDD1, SMYD3, EIF4G2, STAU2, EFNA5, RAB27B,
DGKH, PIWIL1, PARD3B, ZMYND8, CAMKMT, CLIP1, PLSCR1, MACROD2, RIGI, EIF2AK2, SPRY4, EXOC4, METTL15, IBTK, WARS1, PHF14, SERPINB1, STXBP5, XPOT, ALDH1A2, RERE, ARHGEF12, PRG2, ADAR, SLC2A13,
ARL15, ENO1, PTEN, MYCBP2, NFAT5, PRKN, RAD51B, LRRC7, KANK1, GLI3, SEPTIN9, ARHGAP25, MYO5C, MBD5, ASAP1, INVS, CAMSAP2, GPHN, SATB2, ANK2, XKR6, MTAP, ATXN7, NQO1, PLEKHA4

Decreased expression (100):
- PTMA (prothymosin alpha)
- GAPDH (glyceraldehyde-3-phosphate dehydrogenase)
- ERO1A (endoplasmic reticulum oxidoreductase 1 alpha)
- GOLGA4 (golgin A4)
- RBPJ (recombination signal binding protein for immunoglobulin kappa J region)
- MKI67 (marker of proliferation Ki-67)
- HSPA5 (heat shock protein family A (Hsp70) member 5)
- HSP90B1 (heat shock protein 90 beta family member 1)
- ECT2 (epithelial cell transforming 2)
- CENPF (centromere protein F)
- NAV2 (neuron navigator 2)
- SSBP2 (single stranded DNA binding protein 2)
- QKI (QKI, KH domain containing RNA binding)
- SMC3 (structural maintenance of chromosomes 3)
- TPX2 (TPX2 microtubule nucleation factor)
- KDM3A (lysine demethylase 3A)
- RBMS3 (RNA binding motif single stranded interacting protein 3)
- WSB1 (WD repeat and SOCS box containing 1)
- DIAPH3 (diaphanous related formin 3)
- CDC73 (cell division cycle 73)
- SMC4 (structural maintenance of chromosomes 4)
- CAMTA1 (calmodulin binding transcription activator 1)
- RPS6 (ribosomal protein S6)
- RPL35A (ribosomal protein L35a)
- TOP2A (DNA topoisomerase II alpha)
- ACTG1 (actin gamma 1)
- RPL34 (ribosomal protein L34)
- DYRK1A (dual specificity tyrosine phosphorylation regulated kinase 1A)
- EVI5 (ecotropic viral integration site 5)
- RPS25 (ribosomal protein S25)
- TAF1D (TATA-box binding protein associated factor, RNA polymerase I subunit D)
- FNDC3B (fibronectin type III domain containing 3B)
- HJURP (Holliday junction recognition protein)
- NIPBL (NIPBL cohesin loading factor)
- PUM2 (pumilio RNA binding family member 2)
- KMT2C (lysine methyltransferase 2C)
- RBM25 (RNA binding motif protein 25)
- SEC31A (SEC31 homolog A, COPII component)
- SEC24D (SEC24 homolog D, COPII component)
- CALM2 (calmodulin 2)
- MARCHF6 (membrane associated ring-CH-type finger 6)
- NAMPT (nicotinamide phosphoribosyltransferase)
- RPL37A (ribosomal protein L37a)
- HNRNPA2B1 (heterogeneous nuclear ribonucleoprotein A2/B1)
- HELZ (helicase with zinc finger)
- MYOF (myoferlin)
- TEAD1 (TEA domain transcription factor 1)
- SRRM2 (serine/arginine repetitive matrix 2)
- ZFAND3 (zinc finger AN1-type containing 3)
- ATP1B3 (ATPase Na+/K+ transporting subunit beta 3)
- NUP58 (nucleoporin 58)
- UBA6 (ubiquitin like modifier activating enzyme 6)
- MKLN1 (muskelin 1)
- USP3 (ubiquitin specific peptidase 3)
- RHOA (ras homolog family member A)
- SEPTIN7 (septin 7)
- RBM39 (RNA binding motif protein 39)
- ENO2 (enolase 2)
- ARL6IP1 (ARL6 interacting reticulophagy regulator 1)
- BNIP3L (BCL2 interacting protein 3 like)
- SPATS2L (spermatogenesis associated serine rich 2 like)
- THOC2 (THO complex subunit 2)
- PAXBP1 (PAX3 and PAX7 binding protein 1)
- SREBF2 (sterol regulatory element binding transcription factor 2)
- P4HB (prolyl 4-hydroxylase subunit beta)
- RAPGEF6 (Rap guanine nucleotide exchange factor 6)
- PFKFB4 (6-phosphofructo-2-kinase/fructose-2,6-biphosphatase 4)
- RRM2 (ribonucleotide reductase regulatory subunit M2)
- RFC3 (replication factor C subunit 3)
- PDE4B (phosphodiesterase 4B)
- RPS23 (ribosomal protein S23)
- S100A9 (S100 calcium binding protein A9)
- NFIA (nuclear factor I A)
- WAC (WW domain containing adaptor with coiled-coil)
- ANLN (anillin, actin binding protein)
- ELOVL5 (ELOVL fatty acid elongase 5)
- AKAP9 (A-kinase anchoring protein 9)
- TPT1 (tumor protein, translationally-controlled 1)
- CENPE (centromere protein E)
- AGAP1 (ArfGAP with GTPase domain, ankyrin repeat and PH domain 1)
- ATAD2 (ATPase family AAA domain containing 2)
- RPS16 (ribosomal protein S16)
- EZR (ezrin)
- S100A6 (S100 calcium binding protein A6)
- TRA2A (transformer 2 alpha homolog)
- RAD21 (RAD21 cohesin complex component)
- CTBP2 (C-terminal binding protein 2)
- FNIP1 (folliculin interacting protein 1)
- RPL11 (ribosomal protein L11)
- ZCCHC7 (zinc finger CCHC-type containing 7)
- PIBF1 (progesterone immunomodulatory binding factor 1)
- PJA2 (praja ring finger ubiquitin ligase 2)
- ATOSA (atos homolog A)
- RPLP1 (ribosomal protein lateral stalk subunit P1)
- EIF4A2 (eukaryotic translation initiation factor 4A2)
- SYNE2 (spectrin repeat containing nuclear envelope protein 2)
- TFG (trafficking from ER to golgi regulator)
- ASXL1 (ASXL transcriptional regulator 1)
- HP1BP3 (heterochromatin protein 1 binding protein 3)
- NAP1L4 (nucleosome assembly protein 1 like 4)
